# CB-44-RT90_0.1uM

Organism: Homo sapiens
Source: Harmonizome dataset NIBR DRUG-seq U2OS MoA Box Gene Expression Profiles
Set type: drug perturbation
Association: gene-drug perturbation associations by differential expression of gene following drug perturbation
Measurement: gene expression by RNA-seq

Dose=0.1uM, Pivagabine, CRF Receptor Antagonists targeting CRHR1, CRHR2 (Novartis, 68888)

Increased expression (29):
RPS18, RPL18A, MYL2, GNG5, RPS14, RRP9, SRMS, COX8A, KRT23, RPS16, UBE2C, SPCS1, MAGED1, PLAUR, FAM174C, TIMM17B, MGST2, CENPM, BOP1, SNRPB, REEP6, RPL18, CENPU, KRT17, SSNA1,
SERPING1, CD81, FIS1, EIF5AL1

Decreased expression (41):
RPL32, WDR41, EPM2AIP1, SFR1, RAB5IF, EID1, USP21, BMP5, TYMS, TPM1, KANSL3, NFKBIA, PPP1R2, RPL5, ZNF512, RPS4X, CBX5, SP3, LRRC37B, NKAPD1, FAM120B, LAP3, RPS6, CCNC, RPS20,
TOPBP1, RAB23, SLC35D4, DDX5, RPL7, HIF1A, RPS23, NOC3L, SLC1A3, NSMCE4A, LRP12, RPS12, DHX32, PPP2CB, CISD1, ELK4

Link: https://pubchem.ncbi.nlm.nih.gov/compound/68888
